Organism: Homo sapiens
Source: Enrichr library LINCS L1000 Chem Pert
Set type: genes differentially expressed after treatment with a drug or compound
Resource: https://clue.io/

Up-regulated or higher (73):
TFDP1, SYNGR3, EML3, PKP3, CRYGC, HLF, GTF2E2, ATP2B2, HFE, IL16, PMP22, CCR3, FAM149A, ANP32A, ADRA1A, CD58, COPZ2, CREB3L1, EP300, CCHCR1, APEH, CENPC, KLHL21, NREP, PMM2,
MELK, AKAP8L, UBE2L6, CD84, LHX1, HEBP1, ITGB3, CEP97, NOP16, RRP1B, IGHM, ATG9A, CLN3, ZNF586, CD81, ABI3BP, AMACR, PRP4K, ALDH18A1, ALDOB, ERAP1, AGL, RETREG2, LYRM1, ZNF813,
BSPRY, TMEM258, G3BP1, UTP14A, BNC2, NPBWR2, AMZ2, EPHA3, BFSP2, PTK2B, RARB, CD44, ABI2, EPS8, HLTF, CD86, DICER1, PHGDH, CDK5R1, POLD4, FNBP1, HSP90B1, HSPH1

Down-regulated or lower (64):
ZNF79, NRTN, CCDC40, BRD4, COCH, ZSCAN12, PHKB, B4GALT7, LPAR2, NR3C1, ATF1, BLOC1S1, COL4A3, BLNK, KLK13, AGPAT1, ASMT, PRMT8, ZNRF4, RBM34, CXCR5, BBS10, CCDC33, GRIK1, HNRNPH3,
NCK2, GABBR2, HLA-DRA, ID3, NRF1, GRM5, CNOT4, ZNF132, L1CAM, HESX1, CDC14B, SPAG7, ADCK2, NRSN2, PURA, ZSCAN16, PRKCI, RASA1, ELOVL6, DCP1A, EYA2, API5, ID4, CMAS, ZYX,
ZZEF1, AKR1C1, CDKN2D, KRT16, CHRNG, FUBP1, HPCAL4, BAHCC1, BEX4, MFNG, RASGRF1, PPP1CA, PDE4DIP, ZNHIT3

Gene set: CPC013 HCC515 6H-prestw-550-10.0
